Bisoprolol (hemifumarate)_LS 180
Homo sapiens, Harmonizome dataset Tahoe Therapeutics Tahoe 100M Perturbation Atlas

Bisoprolol (hemifumarate) perturbation in LS 180 cell line (Tahoe Therapeutics)

Set type: drug perturbation
Association: gene-drug perturbation associations by differential expression of gene following drug perturbation
Measurement: gene expression by RNA-seq

Increased expression (100):
TPT1 VCL NPSR1 GMDS TNS4 AGAP1 ACTG1 ANTXR2 TPM4 RPL35A FHIT SMYD3 ONECUT3 EXT1 MPRIP MUC5AC EGFR PDLIM5 RAD51B ZBTB20 FLNB MAML3 NALF1 PDE4D MUC5B
TFF1 TMEM45B GBE1 RPL31 CCSER1 SAMD4A MYH9 ZC3HAV1 RPS29 RPS24 PTPRB VTI1A CUX1 TBC1D22A MAML2 IMMP2L HM13 ALCAM CEMIP CEACAM5 FRMD5 RPS25 CD55 EXOC4 F3
SLCO1B3-SLCO1B7 PITPNC1 SEPTIN9 CATSPERB TRMT11 IER3 RPL9 RPS13 PTPRK ATP2A2 MYO1E CYP3A5 ENO2 DENND1A SLC20A2 PSD3 EEF1A1 PRSS3 PRELID2 INTS6 N4BP2L2 MAP4K4 VDR BTBD9 FLNA
RPLP2 MYH14 RPS23 HSPA8 YWHAB PLCB1 MICAL2 TUFT1 LENG8 TPM1 HIVEP2 TAS2R14 THSD4 DIAPH2 DLGAP1 CCDC91 LAMB3 TRAPPC9 PPP1R9A HSPG2 HDAC4 SLC35F3 SEMA3B DYM PDE10A

Decreased expression (100):
GAPDH HSP90B1 PTMA TXNIP HSPA5 EZR PABPC1 SLC12A2 LMO7 ITGA6 HSP90AB1 P4HA1 DSPP RNF145 TMSB10 LDHA HSPD1 RBPJ DSCAM EPCAM ANXA2 MED13L YBX1 LGR4 ANXA1
PGK1 FOS WDR45B MUC6 FNBP1L LOC102724023 KMT2E RPL12 TNFRSF10B RPLP1 RPLP0 EMP1 PPP2R2A RPL18 YWHAZ RPS6 SLC7A11 HNRNPA1 WAC FAM13A KIF5B RBM39 S100A6 NPM1 FHIP1A
DDIT4 GARS1 RAB1A GOLGA4 ZNF292 UBE2H PCBP2 EIF1 RPS19 ENO1 TSC22D2 RPL17-C18orf32 ARL6IP1 ERO1A RPL32 AFF1 USP6NL ATP2B1 RAB3GAP1 ESYT2 TPD52 PELI1 STT3B ARHGAP12 CLCN3
YBX3 TTC3 TFG COPA RPL36 CANX RPL34 NUCKS1 SHROOM3 ERC2 FTH1 EPS8 SPTBN1 ATF4 CSNK1A1 DHX15 HELZ NAMPT RHPN2 MTHFD2 NUP58 PCM1 HMGA1 ZFP36L1 JMJD1C
